Organism: Homo sapiens
Source: Enrichr library RNA-Seq Disease Gene and Drug Signatures from GEO
Set type: genes differentially expressed between conditions of a GEO RNA-seq study
Resource: http://www.ncbi.nlm.nih.gov/geo/

Up-regulated or higher (496):
TASOR2, HLTF, RPL13A, CPOX, TAF1D, EIF3E, NSD2, USP9X, PHLDB2, NUP155, TPM4, CLCN3, ATP5F1B, TMBIM6, FAM3C, CLDND1, BLTP2, KPNB1, TTC3, BIRC6, SACK1A, VPS35, ACTR2, HNRNPA2B1, CCT8,
DYNC1H1, ARHGAP29, ST13, MT-CO1, PPP1R15B, APP, RPS6, KIAA1328, LCOR, NUP58, DHX9, TOP2A, H2AZ1, AHNAK, SERBP1, FLNB, CTNNA1, NR1D2, PRDX1, YWHAG, MED13L, YBX1, RPS3, SOX4, PHIP,
IPO5, PUM2, ITGA2, SLMAP, POLR2A, RPL3, ABCE1, CLOCK, EIF4A1, RPL4, VCP, DDX17, ATRX, TOP1, ENO1, NUCLEOLIN, PSMD2, CLIC4, TARS1, SMARCA5, TUBB, AP000769, ASPM, MGA, ANKHD1,
RIMBP3C, HDLBP, SNRNP200, TRIB1, SRSF1, RAD23B, MKI67, AP2B1, MAT2A, MLEC, TEAD1, VDAC1, SON, TMPO, PDP1, HEATR1, SETD7, BPTF, NUFIP2, EZR, TMED7, SFPQ, ADAM10, MORF4L1, CYFIP1,
RBBP4, PLK2, SF3B1, TRIP12, AHCTF1, NONO, SLC38A2, HELLS, HMGA2, CAND1, HSPA5, BLOC1S6, AKAP13, MT-ND4, PTGES3, SLC39A10, NCAPD2, SLC38A1, BRWD1, TPI1, HNRNPU, CCT6A, SUPT16H, PHF3, TMOD3,
CANX, MT-ND1, PAPOLA, ARL6IP1, HNRNPL, MT-ND2, MAPK9, CHD2, TMEM107, SMG1, AKAP9, CACUL1, ATP5F1A, DDX21, RPAP2, HSPD1, RPS2, GANAB, PRKACB, MCM3, KRT18, WNT16, PARP1, MT-CYB, MYO6,
KIF5B, RPL19, ANXA2, DDX6, DKK1, HERC1, RESF1, TNPO1, YWHAE, PSD3, PSMD1, STAG2, RBM12B, NUDT3, EIF4G2, ZKSCAN1, TNRC6B, RPS4X, SETX, RACK1, MATR3, NUP50, ADGRG6, HSP90AB1, DDX60L,
ANLN, H1-4, MSI2, ABLIM1, MYH9, SPCS3, PTAR1, PKM, RPL8, TBL1XR1, GAPVD1, CDC42BPA, RPS23, ASPH, TRIO, CAPN2, HSPH1, UTRN, AGO2, MT-CO2, AHCY, OGA, ZBTB20, PDZD8, ACTB,
LAPTM4B, EIF3A, PCNX1, MTHFD1, SACS, DDX3X, ACACA, LRRC58, PDLIM5, PABPC1, SELENOI, MDM2, MKLN1, PAFAH1B2, ZNF518B, OSBPL8, SCAF11, SMCHD1, UBB, EPRS1, IQGAP1, TAOK1, MACF1, DICER1, SMC4,
CDC27, KPNA2, ACTR3, SLC4A7, PPFIBP1, RPL12, MYCBP2, MIPOL1, PCM1, RHOA, FASN, TMEM45A, IPO7, PRKDC, RPL5, CTNND1, PHLDA1, PRRC2C, EREG, ABHD10, BZW1, THOC2, VCAN, SSRP1, CTNNB1,
HAPSTR1, NOTCH2, TOP2B, KPNA6, GOLGB1, CD109, EEF1A1, DSG2, NABP1, HECTD1, ATAD2, LMNA, CSDE1, SMURF2, NRIP1, EWSR1, SEC23A, BDP1, H3-3B, ILF2, SYNE2, RPL10, DST, SET, CYB5B,
EIF4G1, HNRNPA3, EEF2, VPS13C, ROCK2, CALR, PPP6R3, ADAM9, THRAP3, TMEM123, ERBIN, RPL22, VPS13D, FRAS1, ACTG1, COL12A1, PPIA, LBR, ADAR, ACTN4, RPL26, HSP90AA1, CLTC, DCP2, ITGB1,
PANK3, RPL27A, CCT3, COPA, CD164, RPL7A, DDX5, SLC5A3, NFAT5, HERC2, SCD, HSPA9, PGK1, IGF2BP3, MED13, P4HB, EIF5, XPO1, FRYL, ZNF146, SLK, F2RL1, TJP1, NUDT21, LRPPRC,
TUBA1B, CAP1, HMGA1, KLF6, MCM4, SMAD2, ZNF638, CCT2, SF3B3, NPM1, SPTAN1, OGT, MT-CO3, CENPF, HNRNPA1, FAT1, ILF3, ZDHHC20, ZNF770, PSAP, PRKAR1A, MYOF, CD44, RPL6, CHD4,
DSP, MAPK1, SAT1, SRSF2, MET, VPS13A, PDS5A, ZNF451, HMGB1, ITGA6, RO60, TPX2, RRM2, MBNL1, VCL, CDCP1, PPP1CC, PLEC, KNL1, GLG1, RPS8, MTAP, ATP13A3, AP3S1, RPS19,
NAA25, HUWE1, EIF4H, DCBLD2, ITPRID2, RBM12, ARHGAP18, VPS13B, ZC3H11A, DHX15, GCN1, PRPF8, MPP7, TOMM20, JMJD1C, PAM, APLP2, TPT1, ATP1A1, LDHB, GOLGA4, BCLAF1, RAD21, ATG12, HP1BP3,
TFRC, XRCC6, CFL1, HNRNPK, ZNF24, UBA1, UBR4, MDN1, CDK6, PRPF40A, RPS18, EIF3B, RPSA, ARF6, PARP4, IARS1, SP1, ZNF518A, MOB1A, NECTIN3, NUP205, GAPDH, H1-2, CNOT1, XRN2,
TES, UBC, ARHGAP5, XRCC5, NAA50, RPL13, RAN, TKT, PPP1CB, CKAP5, KRT8, SYNCRIP, RPLP0, BUB3, LRBA, MT-ND5, KITLG, TRIM28, SRSF6, MCM7, NOLC1, UBR5, AKAP12, LPP, PPP3CA,
EIF5A, TXNRD1, RPL15, ASCC3, TLN1, LDHA, NUCKS1, ITCH, RTTN, EFR3A, BLTP1, TPR, MYC, USP34, SOD2, DUSP5, CBX5, EIF4B, CAPRIN1, RGPD6, SPAG9, CCND1, CSNK1A1, GPI, CCT4,
SPTBN1, KIF1B, RPS7, NCKAP1, RIF1, MAGI1, ARHGEF12, MORC4, YWHAZ, HSP90B1, PTPN11, DDB1, ARHGAP12, ANKRD17, HELZ, EEF1G, EIF4A2, SMARCC1, RANBP2, FLNA, RPS3A

Down-regulated or lower (497):
AC005176, AC005943, AC008132, AC009022, AC013264, AC019109, AC090498, AC111200, AC127070, AC255361, ACAT2, ACLY, ACSS2, ACTR3B, ADAMTSL5, ADAP1, ADGRB1, ADIRF, ADM, AFG2B, AIMP2, AL135787, ALG5, ALYREF, AMER2,
AMMECR1, ANGPTL4, ANKRD18CP, ANTKMT, AP000687, AP002884, AP003068, AP1S1, AP5Z1, APLF, ARGFXP1, ARLN, ARPC4, ARRDC1, ASPG, ASPSCR1, ATP5F1AP2, ATP5MF, ATP5MK, ATP5PD, AURKAIP1, AVEN, B3GALT6, B4GALT6, BANP,
BEGAIN, BEND6, BFSP1, BIK, BOLA2B, BORCS7-ASMT, BP-21264C1, BRIX1, BRMS1, C11orf71, C1D, C1QTNF8, C8orf44-SGK3, C8orf82, CARD9, CARNMT1, CARNS1, CBFA2T3, CCDC152, CCDC78, CCNG1, CDC42, CDK13, CDK4, CDRT4,
CELP, CFD, CHAC2, CHCHD3, CHMP6, CHRNA4, CIAO2B, CIAPIN1, COA4, COL20A1, COL5A1, COL9A3, COQ7, COX16, COX5B, CPE, CSNK1G2, CT476828, CTC-435M10, CTD-2021K4, CTD-2192J16, CTD-2287O16, CYBA, CYP2U1, CYP51A1,
DDIT4, DDX11L9, DDX49, DGUOK, DHRS4L2, DIPK1B, DNAI4, DNAJA2, DNAJC3, DNLZ, DNM1P47, DOHH, DPCD, DPM1, DPY19L2P3, DUS2, DUX4L25, EBP, EDEM3, EEF1D, EIF4BP6, EIF4EP2, ELOA3P, ELOC, ENO3,
ERH, ESRRA, EVA1B, EXOSC4, F12, FAHD1, FAM149A, FAM153B, FAM174A, FAM27E3, FBF1, FBRS, FCGR2A, FDFT1, FKBP4, FLYWCH2, FNDC11, FRAT1, FUNDC1, G3BP2, GALNT9, GBE1, GDF15, GINS1, GLRX5,
GNAZ, GON7, GPANK1, GPR146, GPT, GRAMD4, GRAPL, GRM6, GTF2IRD2, GTF3A, H2AC11, H2AC12, H2AC14, H2AC15, H2AC17, H2AC18, H2AC19, H2AC20, H2AC21, H2AC25, H2AC4, H2AC6, H2AC7, H2AX, H2BC11,
H2BC17, H2BC19P, H2BC26, H2BC4, H3C1, H3C10, H3C13, H3C14, H3C15, H3C4, H4C1, H4C11, H4C14, H4C16, H4C2, H4C3, H4C4, H4C8, HAGHL, HAUS4, HAUS6P1, HAUS7, HLA-V, HMGCS1, HNRNPA3P6,
HRAS, HSD17B7, HSPA8, HTRA2, IDI1, IER5L, IFRD2, INMT, INO80B, INSIG1, ISY1-RAB43, ITGAL, JPH3, JTB, KATNBL1, KCNG1, KCNK1, KCNMB3, KCNMB4, KCNRG, KCTD19, KLF16, KLHL11, KLHL2P1, KRCC1,
KRT15, KRT19, KRT19P1, LINC03040, LRP11, LRRC47, LSM1, MAGEA2B, MAGT1, MANF, MED15, MEGF6, MEMO1, MFN2, MGAT2, MICOS10-NBL1, MIX23, MMP11, MMP17, MPC2, MRGBP, MRPL21, MRPL23, MRPL36, MRPL50,
MRPL57, MRPS22, MSANTD2, MSMO1, MT1E, MTFP1, MTND1P23, MUC5AC, MUC5B, MVD, MXRA8, NAA38, NADK2, NDC1, NDUFAB1, NDUFB3, NDUFB7, NIPAL2, NME3, NOXO1, NPM3, NRP1, NRSN1, NSUN5P2, NT5C3A,
NT5E, NUDT16L1, NUTM2B, ODC1, OIP5, OPN3, OSTC, OTUD6B, OXLD1, P4HA1, PAGR1, PALM2AKAP2, PANK1, PAXX, PCDH11X, PCED1A, PCGF1, PDGFA, PFDN4, PGAM5, PGLS, PIK3R2, PLA2G7, PLCG2, PLCH2,
PLLP, PMF1-BGLAP, POLR2F, POLR2H, POP5, PPP1R27, PRKAR1B, PRND, PROB1, PROCR, PRR5-ARHGAP8, PSMG1, PSMG3, PTMA, PTMAP5, PYCR3, PYURF, RAB26, RAB4B-EGLN2, RAC1P2, RASSF7, RBFOX3, RETREG1, REXO1L2P, RGPD5,
RGS9BP, RIMBP3, RIMBP3B, RIMS2, RINL, RMDN2, RNASEK-C17orf49, RNF128, RNF187, RP1-34B20, RP11-124L9, RP11-12A20, RP11-140L24, RP11-156P1, RP11-181C21, RP11-206L10, RP11-231C14, RP11-291L22, RP11-313P13, RP11-345J4, RP11-38C17, RP11-570L14, RP11-571M6, RP11-589F5, RP11-598P20,
RP11-665C16, RP11-673C5, RP11-722G7, RP11-822E23, RP11-849F2, RP3-461F17, RP4-583P15, RP4-613B23, RP4-765C7, RP5-850E9, RP5-864K19, RPF2, RPL22L1, RPL24, RPL34, RPL35, RPL39, RPL7P1, RPL7P23, RPP25, RPS14, RPS27L, RUMY3, S100A6, SAMD11,
SCAND1, SDHAF3, SEC61G, SERF1A, SERPINB8, SERPINI1, SFN, SIK1, SLC16A9, SLC1A1, SLC25A10, SLC25A32, SLC27A3, SLC2A1, SLC7A5P2, SLCO1B1, SLCO1B3, SLIRP, SMAD7, SMG1P4, SMIM11B, SMIM5, SMN1, SNRNP25, SNRNP40,
SNRPE, SNRPG, SPHK2, SPR, SPTBN5, SRSF9, SSBP1, SSPOP, ST20, STK26, STOX1, STX16-NPEPL1, SULT1A4, SULT1C2, SURF2, TAF12, TAF6L, TARBP1, TAS1R3, TAX1BP3, TBC1D29P, TBC1D3H, TBC1D3I, TBCA, TGFBR1,
TIGD5, TIMM8B, TIMMDC1, TM7SF2, TMA7, TMEFF1, TMEM126A, TMEM132B, TMEM145, TMEM158, TMEM169, TMEM170B, TMEM223, TMEM250, TMX1, TNFRSF14, TNFRSF6B, TNFSF12-TNFSF13, TOE1, TOMM22, TP53I3, TP53RK, TPRKB, TRIAP1, TRIM80P,
TRIP6, TRIR, TRMO, TRMT112, TRMT61A, TRNP1, TRPC1, TRPM5, TSPAN12, TYSND1, UBE2Q2P16, UBE2S, UBE2SP1, UBXN8, UFSP1, UHMK1, ULK4, UNC5A, UPP1, UPRT, UQCC3, URGCP-MRPS24, VMP1, VPS33A, VRK1,
WFIKKN1, WNK3, WNT10A, WWC3, XTBD1, XXYLT1, ZBP1, ZC3H6, ZFR2, ZMAT2, ZMAT5, ZMYND11, ZNF124, ZNF160, ZNF469, ZNF497, ZNF622, ZNF66, ZNF804A, ZNF839, ZSCAN31, ZSCAN5A

Gene list: CDK13 HCT116 knockdown GSE58107
Study: GSE58107
